# Vortioxetine_SNU-1

Organism: Homo sapiens
Source: Harmonizome dataset Tahoe Therapeutics Tahoe 100M Perturbation Atlas
Set type: drug perturbation
Association: gene-drug perturbation associations by differential expression of gene following drug perturbation
Measurement: gene expression by RNA-seq

Vortioxetine perturbation in SNU-1 cell line (Tahoe Therapeutics)

Increased expression (100):
PKM, LOC112694756, EEF2, TMSB4X, PDE4B, RPL3, NFAT5, SPTAN1, EZR, EGFR, VCL, PPP3CA, CALR, APP, B3GALT1, PGK1, SRRM2, BMP10, FBLN2, CD47, HSPA8, NPAS2, LPP, POTEF, DYNC1H1,
LOXL3, CLTC, ANXA1, SEPTIN9, PICALM, AMOTL2, CPED1, RPL4, TGFBR3, ENO2, SPATS2L, PIWIL1, TTC28, SHC1, GNPDA1, HDGF, MAP3K14, MED13L, ECPAS, CRIM1, GLI3, EEF1A1, TOP2B, MYO5A, IRS1,
CCN2, HNRNPU, ITGB1, PRELID2, ZDHHC21, CDK5RAP2, MLLT10, NBEA, BLTP2, GYS1, ANKRD36, DOCK5, AGAP1, CACNB4, PPP1R15A, COPA, CYB5B, ANKRD36B, BCLAF1, PTPRF, SOX6, NAA25, H1-4, FUBP1, MYH9,
ZNF608, PYGB, DDX3Y, ZFYVE9, ADAM10, NUMA1, KDM5C, SUPT5H, PHC3, ECT2, MED13, TAF15, PHLDA1, HSP90AB1, ZNF638, SAMD4A, FAM114A1, GOLGA3, MYO5C, XPO1, HERC3, CKAP5, MYL6, MYOF, MAP2K1

Decreased expression (100):
PTMA, GAPDH, RPS6, RPS8, TPT1, RPL35A, PABPC1, RPLP1, RPS19, S100A6, GOLGA4, RPL34, TXNRD1, ERO1A, RPL12, ACTG1, HSP90AA1, RPL31, RPS27A, GARS1, RPL13A, CD55, RPLP2, PFN1, MON2,
RBM39, RTN4, RPL9, EIF1, TAX1BP1, EXT1, RPS25, RBMS3, RPL26, RPL23, COG5, RPLP0, NAP1L1, RPS23, RPL32, ZNF292, RPL36, ZCCHC7, PDE4D, ANKRD11, DOCK3, B2M, HSPB1, PNISR, GNAS,
NFIA, RSL1D1, RAB7A, GCLM, FTL, ARFGEF2, TMSB10, RPS14, PTBP2, PHIP, RRBP1, RPL19, CAMKMT, SPAG9, S100A10, ARID2, RACK1, EIF2S2, ADNP, RPS21, PDGFC, ARB2A, NOP58, TMOD3, NPM1,
ARID4B, SQSTM1, RPS12, JMJD1C, MIS18BP1, RHOA, FER, RPS13, RB1CC1, BRWD1, AP3B1, PIAS1, STAT1, RPS17, MEF2A, PPP2CA, RPS20, KLF6, RPL17-C18orf32, TAS2R14, HMGA1, RPS5, ABI1, SDCBP, TMEM41B
